Set: thiamphenicol-1826
Species: Homo sapiens
Database: Harmonizome dataset CMAP Signatures of Differentially Expressed Genes for Small Molecules
Set type: small molecule perturbation
Association: gene-small molecule associations by differential expression of gene following small molecule perturbation
Measurement: gene expression by microarray

Increased expression (99):
AP1S1, ING1, CUL7, ABCC3, GAD1, PPP3R1, ETAA1, UTP18, TCAF1, ZNF286A, ZFYVE9, STK11, CPOX, MPDZ, EBAG9, EML2, CLN8, XRCC4, CNOT4, CAPN2, BTN3A2, HIRA, MED28, CEP76, ARFIP1,
STK17B, FECH, HOXA10, U2SURP, SNX1, EDNRA, ERAP1, BMP4, PEX1, PPBP, GSDMB, WWOX, METTL3, SCAF4, EVI5, GUSBP3, CPSF4, MAPK11, CEP72, PRR15L, ANKRD13C-DT, ABCA1, PTPRO, ESR1, PDE4DIP,
SECISBP2, SLC2A8, CLTB, APH1A, SOS2, ST6GAL1, PIP5K1A, EGR1, SCAMP1, SCEL, BCL6, ARHGAP12, RARS1, TTC38, SGSM3, SETD6, PIERCE1, CERT1, ELAVL2, ATP6V1C1, SNX2, ST13, KLK10, CREBZF, BSDC1,
LRRC37A3, PICK1, ATAD2B, HSD17B8, ZNF576, FSCN1, SGPP1, LOC644450, DDX3X, PMAIP1, RBL2, FOXO1, CYP27B1, GREB1L, TUBA3C, MED6, MEF2A, PPP1R2, B3GALNT1, EMC1, QKI, BAX, SCRN3, STYK1

Decreased expression (99):
- ABCA7 (ATP binding cassette subfamily A member 7)
- ABCB8 (ATP binding cassette subfamily B member 8)
- ABHD4 (abhydrolase domain containing 4, N-acyl phospholipase B)
- ADAMTS3 (ADAM metallopeptidase with thrombospondin type 1 motif 3)
- ADAP1 (ArfGAP with dual PH domains 1)
- ALG12 (ALG12 alpha-1,6-mannosyltransferase)
- ALPK1 (alpha kinase 1)
- AP4M1 (adaptor related protein complex 4 subunit mu 1)
- BICRA (BRD4 interacting chromatin remodeling complex associated protein)
- C1orf105 (chromosome 1 open reading frame 105)
- C3orf18 (chromosome 3 open reading frame 18)
- CAPN15 (calpain 15)
- CCNT1 (cyclin T1)
- CLCN2 (chloride voltage-gated channel 2)
- CLIC3 (CLIC family member 3)
- CMKLR2 (chemerin chemokine-like receptor 2)
- CNNM4 (cyclin and CBS domain divalent metal cation transport mediator 4)
- CTSF (cathepsin F)
- DDX60 (DExD/H-box helicase 60)
- DUSP14 (dual specificity phosphatase 14)
- EN2 (engrailed homeobox 2)
- FAAP100 (FA core complex associated protein 100)
- FBXL15 (F-box and leucine rich repeat protein 15)
- FHIP2B (FHF complex subunit HOOK interacting protein 2B)
- FKBP10 (FKBP prolyl isomerase 10)
- FLJ22184
- GAL3ST4 (galactose-3-O-sulfotransferase 4)
- GALK1 (galactokinase 1)
- GALT (galactose-1-phosphate uridylyltransferase)
- GBX2 (gastrulation brain homeobox 2)
- GLS2 (glutaminase 2)
- GMEB1 (glucocorticoid modulatory element binding protein 1)
- GPX2 (glutathione peroxidase 2)
- H2AC14 (H2A clustered histone 14)
- HERC2P3 (HERC2 pseudogene 3)
- IFI27 (interferon alpha inducible protein 27)
- IFT56 (intraflagellar transport 56)
- IL1RAPL2 (interleukin 1 receptor accessory protein like 2)
- JAM3 (junctional adhesion molecule 3)
- KRT8P12 (keratin 8 pseudogene 12)
- LIMS2 (LIM zinc finger domain containing 2)
- LNPEP (leucyl and cystinyl aminopeptidase)
- LPAR3 (lysophosphatidic acid receptor 3)
- LZTS3 (leucine zipper tumor suppressor family member 3)
- MAP6D1 (MAP6 domain containing 1)
- MAPK12 (mitogen-activated protein kinase 12)
- METRN (meteorin, glial cell differentiation regulator)
- MX1 (MX dynamin like GTPase 1)
- MYL12B (myosin light chain 12B)
- NBEAL2 (neurobeachin like 2)
- NCS1 (neuronal calcium sensor 1)
- NFKBIL1 (NFKB inhibitor like 1)
- NOX5 (NADPH oxidase 5)
- NPM3 (nucleophosmin/nucleoplasmin 3)
- PACSIN3 (protein kinase C and casein kinase substrate in neurons 3)
- PAGR1 (PAXIP1 associated glutamate rich protein 1)
- PARP3 (poly(ADP-ribose) polymerase family member 3)
- PCOTH (prostate and testis expressed opposite C1QTNF9B and MIPEP)
- PLA2G15 (phospholipase A2 group XV)
- PLD3 (phospholipase D family member 3)
- PLXNA3 (plexin A3)
- PMCH (pro-melanin concentrating hormone)
- POLH (DNA polymerase eta)
- PPP2R3B (protein phosphatase 2 regulatory subunit B''beta)
- PTTG3P (pituitary tumor-transforming 3, pseudogene)
- RAB3A (RAB3A, member RAS oncogene family)
- RAB3IL1 (RAB3A interacting protein like 1)
- RBMS3 (RNA binding motif single stranded interacting protein 3)
- RPL13P5 (ribosomal protein L13 pseudogene 5)
- SEC14L2 (SEC14 like lipid binding 2)
- SLC22A4 (solute carrier family 22 member 4)
- SNAPC2 (small nuclear RNA activating complex polypeptide 2)
- SPATA2L (spermatogenesis associated 2 like)
- TAGLN3 (transgelin 3)
- TBC1D2 (TBC1 domain family member 2)
- TGFBRAP1 (transforming growth factor beta receptor associated protein 1)
- THBS3 (thrombospondin 3)
- TINAGL1 (tubulointerstitial nephritis antigen like 1)
- TM7SF2 (transmembrane 7 superfamily member 2)
- TNFSF12 (TNF superfamily member 12)
- TOP6BL (TOP6B like initiator of meiotic double strand breaks)
- TPCN1 (two pore segment channel 1)
- TRAPPC11 (trafficking protein particle complex subunit 11)
- TSC22D4 (TSC22 domain family member 4)
- TSKU (tsukushi, small leucine rich proteoglycan)
- UAP1L1 (UDP-N-acetylglucosamine pyrophosphorylase 1 like 1)
- UBTD1 (ubiquitin domain containing 1)
- URM1 (ubiquitin related modifier 1)
- USB1 (U6 snRNA biogenesis phosphodiesterase 1)
- USP19 (ubiquitin specific peptidase 19)
- USP5 (ubiquitin specific peptidase 5)
- VEZT (vezatin, adherens junctions transmembrane protein)
- VPS33A (VPS33A core subunit of CORVET and HOPS complexes)
- XPNPEP3 (X-prolyl aminopeptidase 3)
- ZMAT5 (zinc finger matrin-type 5)
- ZNF574 (zinc finger protein 574)
- ZNF747 (zinc finger protein 747)
- ZNF767P (zinc finger family member 767, pseudogene)
- ZPR1 (ZPR1 zinc finger)
